Gene set: HD-specific Set Of Genes (Cluster 6) PMID28499347
Species: Mus musculus
Database: Enrichr library HDSigDB Mouse 2021
Study: PMID:28499347
Set type: gene signatures collected for Huntington's disease research
Resource: https://www.hdinhd.org/

Genes (48):
Ttc7b Nfkb2 Phc1 Hamp2 Sez6l2 Mtbp Pde8a R3hdm1 Scarb1 Cpt1a Git1 Arhgef40 Dhx38 Hcn2 Pwp2 Rbm33 Dgki Slc30a6 Paxip1 Nedd4l Mgat5b Cabin1 Chrna7 Eftud2 Dpp9
Itga3 Adgrf2 Grk2 Rab3ip Wdr35 Agl Ddx46 Eps15l1 Gnpat Dlg5 Prrt4 Uba1 Pde8b Snrnp40 Mybbp1a Rps6ka1 Mthfd1l Nup107 Actn2 Lrrc8d Msh3 Pdxdc1 Iqgap3
